Organism: Homo sapiens
Source: Enrichr library HDSigDB Human 2021
Set type: gene signatures collected for Huntington's disease research
Resource: https://www.hdinhd.org/

Genes (101):
HBP1, GOLM1, SERPINI1, EPB41L2, GRIP1, PIP5K1A, LINGO1, IGBP1, SULT2B1, DLX2, PPP2R5A, PKP2, UNC13B, SKIL, PAG1, ALK, STX6, CAPZA1, CFAP298, DNAJC30, PRKY, DLX5, SMC5, DLX6, XPR1,
KCNIP1, METTL8, HBEGF, CD59, RIPOR1, ARL5A, DUSP10, TMEM109, COL19A1, CYTH3, PRKX, NXPH1, FAM181B, MAPK11, GFPT2, VSTM2A, TMEM176A, TSPAN2, HAPLN1, CDS2, KCNJ9, DPP6, SOX2, KLF9, DLX1,
MTSS1, PPP3CB, NPY, SORBS1, HEATR1, TMEM176B, G0S2, ARL4C, PTGS1, PTHLH, SOX6, RGS7, WNT5A, TOX, STAU2, PACRG, CEBPB, SPOCK3, ELOVL5, ARX, SRR, FOXP1, PANK1, SPTBN2, SPEG,
WIF1, EPHA4, SOCS5, SPON1, ZFP91, NRP1, SST, CHRD, SH3BP5, PMEPA1, SLC7A4, PPP1R14B, MMD, SH3GL2, PCLO, CLMP, HCN3, RGS19, EPS8, DGKZ, IGBP1C, NVL, CHN2, RDX, PRSS12,
GALNT16

Set: Telencephalic Interneuron Gene Module PMID19638972
Study: PMID:19638972
